Organism: Homo sapiens
Source: Harmonizome dataset Carcinogenome Chemical Perturbation Carcinogenicity Signatures
Set type: small molecule perturbation
Association: gene-small molecule perturbation associations by differential expression of gene following small molecule perturbation
Measurement: gene expression by L1000 assay

Increased expression (9):
- HBA1 (hemoglobin subunit alpha 1)
- SPAG4 (sperm associated antigen 4)
- SLC1A4 (solute carrier family 1 member 4)
- SLC25A13 (solute carrier family 25 member 13)
- UGDH (UDP-glucose 6-dehydrogenase)
- TXNL4B (thioredoxin like 4B)
- TBX2 (T-box transcription factor 2)
- HBB (hemoglobin subunit beta)
- DHX40 (DEAH-box helicase 40)

Decreased expression (16):
HSPA8, TRAPPC3, THAP11, CD81, CRK, HEATR1, MRPS15, NPY5R, EIF3I, MSMO1, AKIRIN1, TMEM184C, TM9SF2, CALB1, ZNF428, GDF15

Gene list: CRCGN015_MCF10A.WT.HP_24H:C15
oxyquinoline 11.27 um perturbation at 24 h in MCF10A.WT.HP (Carcinogenome)
